Organism: Homo sapiens
Source: Enrichr library RNA-Seq Disease Gene and Drug Signatures from GEO
Set type: genes differentially expressed between conditions of a GEO RNA-seq study
Resource: http://www.ncbi.nlm.nih.gov/geo/

Up-regulated or higher (494):
ABL2, ACAT1, ACSL3, ADAM10, ADAM9, ADGRE5, ADNP, AFF4, AHNAK, AIDA, AMIGO2, AMOTL2, ANKLE2, ANKRD1, ANKRD11, ANKRD28, ANP32B, AP000769, AP1S2, APLP2, APP, ARF6, ARHGAP11A, ARHGAP21, ARHGAP29,
ARHGAP35, ARHGEF12, ARL4C, ARL6IP1, ARL8B, ASAP1, ASXL1, ATF3, ATF4, ATL3, ATP13A3, ATP2A2, ATP2B1, ATP5F1E, ATP5MG, ATP5PB, ATP6AP2, ATRX, AXL, B2M, BACH1, BAZ1B, BCAR1, BCAR3, BHLHE40,
BLOC1S6, BOD1L1, BRD2, BRD4, BTG1, BUB1, BZW1, C12orf75, C19orf48P, C6orf62, CALD1, CANX, CAPN2, CAPZA1, CAST, CAV1, CAV2, CBX3, CCDC47, CCDC9B, CCN1, CCN2, CCND1, CCNI, CD2AP,
CD44, CD46, CD55, CDC42BPA, CDC42EP3, CDCP1, CDK12, CDV3, CELF1, CENPF, CENPU, CEP250, CHD2, CHD3, CILK1, CITED2, CMPK1, CNIH1, COX6C, COX7B, CREB3L2, CREBBP, CRIM1, CSDE1, CTB-63M22,
CXCL8, CYCS, CYP1B1, CYP51A1, DDX5, DEK, DENR, DGKD, DHCR7, DHFR, DKK1, DNAJB9, DNAJC10, DNMBP, DOCK9, DST, DSTN, DUSP1, DUSP5, DUSP6, DUT, DYNC1H1, DYRK1A, E2F7, EEF1A1,
EGFR, EGR1, EIF1, EIF1AX, EIF2S2, EIF3A, EIF3E, EIF3M, EIF4A2, EIF4G1, EIF4G2, EIF5, ELK3, ELK4, ELL2, ELOVL5, EMP1, ENPP1, EP300, EP400, ERBIN, ERO1A, ERRFI1, ETS1, EVI2A,
EXT1, F3, FADS1, FADS2, FAM107B, FAM168B, FAM3C, FAT1, FLG, FNBP4, FOSL1, FOSL2, FTH1, GADD45A, GFPT1, GLO1, GNAI3, GNG10, GOLGA3, GOLGA4, GOLGB1, GOLM1, GPRC5A, GTPBP2, HAPSTR1,
HBEGF, HDLBP, HERPUD1, HEXB, HIPK2, HM13, HMGB1, HMGCR, HMGCS1, HMGN1, HNRNPA1, HNRNPA2B1, HNRNPA3, HNRNPDL, HNRNPH1, HNRNPR, HSD17B12, HSP90B1, HSPA5, HSPA9, HSPD1, HYOU1, IDI1, IER2, IER3,
IER5, IGFBP7, IKBIP, IL6ST, INSIG1, IPO7, IRF1, IRS2, ITGA3, ITGB1, ITGB1BP1, ITPRID2, JAG1, JMJD1C, JUN, JUNB, KDELR2, KDM2A, KLF10, KLF6, KMT2A, KMT2C, KMT2D, KPNA4, KTN1,
LAMB3, LAMP1, LAMP2, LCOR, LDLR, LENG8, LIF, LPIN1, LRRC75A, LTO1, LUC7L2, MACF1, MANF, MAP1B, MAP1LC3B, MAP3K14, MAP4, MAP4K4, MAPK1IP1L, MCFD2, MCL1, MCUR1, MDM2, MDM4, MED13,
MEIS2, MIGA1, MKI67, MMP14, MRPS10, MSMO1, MT-ATP6, MT-CYB, MT-ND1, MT-ND2, MT-ND4, MT-ND5, MT-ND6, MTDH, MTND2P28, MTPN, MTRNR2L12, MYADM, MYC, MYL12B, NABP1, NAMPT, NAP1L1, NBPF14, NBPF15,
NBPF19, NBPF9, NDST1, NFAT5, NFE2L1, NFE2L2, NIBAN1, NPC2, NRAS, NRP1, NSD2, NT5C2, NT5E, NUCB2, NUCLEOLIN, NUDT3, NUFIP2, NUMA1, NUP153, OCIAD1, OGFRL1, OGT, OSBPL3, PABPC1, PALM2AKAP2,
PANK3, PAPOLA, PCLAF, PCNP, PCNT, PCNX4, PDIA3, PDIA4, PDIA6, PDP1, PGRMC2, PHLDA1, PKNOX2, PLAU, PLEC, PLK2, PLLP, PLP2, PMAIP1, PNRC2, PPIB, PPP1R15A, PPP1R15B, PRDX3, PRNP,
PRP4K, PRRC2A, PRRC2B, PRRC2C, PRSS23, PSAT1, PSMA2, PTEN, PTP4A1, PTPN12, PTPN14, RANBP2, RAP1B, RAPH1, RBM39, RBPJ, RC3H2, RCAN1, RCN1, RDH11, RHEB, RND3, RNF168, RP11-475C16, RPL14,
RPL17-C18orf32, RPL22, RPL23, RPL23A, RPL26, RPL31, RPL32, RPL34, RPL5, RPLP0P2, RPN2, RPS23, RPS24, RPS27A, RRBP1, RRM2, RSL24D1, RSRC2, RTN4, RTRAF, RUNX1, RUNX2, S100A4, SAR1A, SCD,
SDC4, SEC62, SERINC3, SERPINE1, SERTAD2, SET, SETD5, SFPQ, SH3GLB1, SKA2, SKP1, SLC20A1, SLC25A24, SLC30A7, SLC38A1, SLC38A2, SLC39A7, SLC3A2, SLC7A1, SLC7A11, SLC7A5, SMG1, SMURF2, SNAI2, SOAT1,
SOD2, SORT1, SPCS2, SPCS3, SPEN, SPRY2, SPRY4, SPTAN1, SPTBN1, SPTSSA, SREK1, SRP9, SRRM2, SRSF10, SRSF11, SRSF3, SRSF5, SRSF6, SSH1, SSR1, SSR3, STARD4, STT3A, STT3B, SUGP2,
SURF4, SYNE2, SYPL1, TAF1D, TANC2, TARS1, TEAD1, TFPI, TFRC, TGFB2, THBS1, TIMM17A, TIPARP, TM9SF3, TMA7, TMBIM6, TMC5, TMED10, TMED2, TMED5, TMED7, TMEM123, TMEM263, TMSB4X, TMX1,
TOMM20, TOR1AIP2, TPM4, TPT1, TRAM1, TRAM2, TRIB3, TRIM38, TRIM44, TRIM56, TRIM59, TRIO, TSC22D1, TXN, TXNRD1, TYMS, UBN1, UGCG, UGGT1, UQCRB, USP14, VEGFA, VMP1, WAC, WDR74,
YIPF4, YLPM1, ZBTB38, ZBTB43, ZC3H11A, ZC3H12C, ZFAND3, ZFAND5, ZFP36L1, ZFP91, ZMIZ1, ZNF121, ZNF207, ZNF217, ZNF562, ZNF587, ZNF638, ZNF655, ZZZ3

Down-regulated or lower (497):
PSMC4, RPS7, ARF1, RPL7A, MYL6, COPE, LDHAP4, AP1M1, ACO1, RPS3, PSMB4, DDX17, VARS1, H3C3, GUK1, MYH9, CAVIN3, NONO, KRT19, H2BC17, S100A6, POTEKP, PSME3, RPS17, TIMP3,
RPA1, TIMP1, ADRM1, KLHDC3, MT-ND4L, PFKP, ZNF75A, GIPC1, CTC1, EIF3I, CDC20, RPL37, HSPA8, EIF3L, UQCRC1, CLTC, UBE2S, DDX3X, LDHA, GPI, ADAM15, RPS18, CDC37, FARSA, EIF6,
AKR1B1, BANF1, H1-4, RPL35, CTNNB1, PRMT1, ARHGDIA, CAPG, FLNB, EBNA1BP2, MT-CO3, FBL, SDHA, PLIN2, PLS3, PRDX2, HNRNPC, VDAC2, DNM2, H2BC4, ZNF185, FAM20C, TPX2, RPL10A, UBA1,
ARL2, PFN1, PRPF8, H3-3A, RPS15, MYL9, H4C2, NDRG1, PLIN3, WDR1, VCP, SNRPB, SNX17, BAG6, EIF3G, GSTO1, VAT1, SLC25A3, PC, ILF2, EEF2, RPS19, HNRNPK, PPP1CA, OAZ1,
PYCR1, FLNC, PLK1, RPS6KA4, FLII, GANAB, H2AX, DNAJC5, PCBP2, DDB1, CAD, MTRNR2L10, PYGB, UBL5, RPL9, TRIM28, RPL9P8, GPX4, SLC35B2, SLC29A1, AC090498, TAGLN2, TPI1, CCNL1, RPS26,
RRM1, HDGF, EFHD2, PPP2R5D, NUDC, FLOT1, ISG15, PRMT5, POLD2, XRCC5, GNAI2, GADD45GIP1, HINT3, HSP90AA1, H2AC13, H2BC15, NELFE, ELOB, FKBP8, RPS16, RALY, COL5A1, LRRC59, TUBG1, PLXNA1,
ANLN, OGDH, MSN, SHMT2, ACTN4, LMNB2, KRT80, RACGAP1, H4C14, HLA-C, FTL, U2AF2, CEMIP, H2BP2, ACLY, SLC16A3, CKAP5, MRPL17, CAP1, FLNA, GLUD1, FCGR2A, TUBA1C, TLN1, HDAC1,
RAB1B, LGALS1, H2BC5, RPL10, HMGA1, MPRIP, RPL18A, PSMA6, CYFIP1, CALM3, CCT5, RPL36, YWHAB, PKM, CCT7, UBA52, UBC, PSMD1, MTCH1, TIMP2, PSMB3, MCM7, RPS2, TUBGCP2, PGK1,
AP1S1, PSMD8, LMNA, RNH1, TGM2, NQO1, ARPC1B, POLR2B, GPX1, H2BC11, HNRNPD, AP2B1, RPL24, H3C2, SHC1, MTRNR2L4, SSRP1, SNRPC, HSPA1B, FEN1, CLIC1, ANXA5, MT-CO1, MFN2, RBBP7,
PA2G4, AK2, RNASEH2A, PIK3R2, FKBP1A, ANXA2, ACTN1, ILK, RPS4X, EFTUD2, H4C3, EPS8L2, KPNA2, H1-2, BCL2L1, SLC2A1, RPS28, ACADVL, PARP1, PTBP1, NUP188, TUBB, RHOA, EEF1B2, ADD1,
SH3BGRL3, PSMA7, H2AC11, EIF5A, XRCC6, MAT2A, BOP1, LASP1, PRELID1, SERPINH1, ACTR1A, TOP2A, AKT1, KRT7, GCN1, SNRPD2, GBE1, TUBA1B, CALR, LOXL2, RUVBL2, PPIA, H2BC21, RPL8, AC002310,
H4C16, TXNIP, MAPKAPK3, TPM3, RANGAP1, CST1, CHCHD2, TUBB4B, PHB1, ENO1, CD151, MAGED1, NME1, TUFM, COX6B1, PLOD1, PSMD2, ENO2, EHD2, PTTG1IP, RAB34, RPL12, PSMB6, RPS29, ILF3,
RACK1, NME2, RPL29, RPL13A, TK1, HLA-B, PSMB5, APEX1, BNIP3, HK1, ANXA1, CAPNS1, KIF20A, EIF3D, TKT, GSS, HSPB1, HLA-A, HNRNPU, CTNND1, H2AC6, RPL18, RANBP1, PPP1R14B, IGFBP4,
EEF1D, RPS15A, RPL19, RPL11, MT-CO2, PSMB7, PGM1, APEH, PKN1, TSPO, PSMD3, LOXL4, RAB5C, MRPL14, CCND3, RPL41, DRAP1, SUPT16H, RP11-490H24, CTSB, MAPK9, AHCY, S100A11, TMSB10, MTRNR2L8,
FAU, HNRNPF, RPL27, RAN, YBX1, ARF4, PRDX1, ACTG1, ATP5F1B, VIM, MAF1, ANXA6, MAGED2, EIF3B, PNP, CSRP1, CCT3, CNN2, CFL1, SNRNP200, CCT4, SRSF1, PPP2R1A, ATP5MF, C19orf33,
DHX9, SCAND3, FKBP4, H2AC18, S100A16, CORO1C, SND1, RPL3, RPS21, KRT18, MEA1, EIF4A1, GNAS, RPL38, RIC8A, TWF2, RP11-887P2, H2BC18, HNRNPAB, SQSTM1, PCBP1, PUF60, PSAP, EEF1A1P5, CTSD,
AP2M1, RPL39, IMPDH2, IRAK1, ANXA11, PGAM1, CUTA, RPS8, RAC1, H3C10, H3C13, QSOX1, ALDOA, EZR, RPLP0, VDAC1, PFKL, YWHAQ, CYC1, TRAP1, GNB2, HNRNPL, ZNF354B, RPS9, H2BC12,
RPS10, MYO1C, PLEKHB2, MLF2, NCAPD2, RPL27A, G6PD, POLR2E, EIF4A3, CNN3, NIBAN2, RPL13, MACROH2A1, LDHB, CDK4, CD81, UROD, MCM2, KRT81, ABCF2, MIF, RPL4, BSG, TP53, RPL15,
YWHAE, GAPDH, RPSA, SNU13, HK2, H3C14, COPA, SLC25A6, KRT8, PHB2, LY6E, EEF1G, PRPF19, RPL6, H4C11, HNRNPM, STIP1, RPS5, RPS14, BTF3, RPS11, RHOC, HSP90AB1, TNS3, SLC25A5,
PSMC3, USP5, UNC13D, P4HB, CAPN1, HMGB1P5, HPCAL1, H3C15, PLCG2, CKS1B, SPINT2, TRPC4AP, FASTKD4, UBB, HSPG2, SIAE, GNB1, PTPA, COPB1, H3C12, CPNE1, CAVIN1

Gene list: Silvestrol MDA-MB-231 25nM-2hr GSE61375
Study: GSE61375
